Organism: Homo sapiens
Source: Enrichr library Table Mining of CRISPR Studies
Set type: hits from tables of published CRISPR screens

Genes (10):
- CPNE7 (copine 7)
- GAPDH (glyceraldehyde-3-phosphate dehydrogenase)
- LZIC (leucine zipper and CTNNBIP1 domain containing)
- SOX11 (SRY-box transcription factor 11)
- IFI30 (IFI30 lysosomal thiol reductase)
- LGALS3 (galectin 3)
- POU3F2 (POU class 3 homeobox 2)
- NREP (neuronal regeneration related protein)
- FLNA (filamin A)
- SFN (stratifin)

Gene set: Qpcr primer sequences, PMC6527300 (Table1)
Study: PMC6527300
